Gene list: Profiling Stag2 Mutant K562 GSE131448 1
Species: Mus musculus
Database: Enrichr library RNAseq Automatic GEO Signatures Mouse
Study: GSE131448
Set type: genes differentially expressed between conditions of a GEO RNA-seq study

Up-regulated or higher (250):
Gm42779 Ube2e2 Sparc Cspg4 Mbip Bloc1s1 Cab39l Nomo1 Gm14046 Ctps2 Wwp1 Alyref Cacnb3 Asrgl1 Irf2bp1 Smarcd1 Larp1 Acot7 Exoc7 Foxg1 Nrip3 Trim3 Mccc1 Bdh2 Gm15452
Reln Rhag Dusp3 Emid1 Fbxo17 Crem Tfb1m Ybey Agk Dennd1a Nfkbid Gm7664 Sack1g Map2k2 Itsn1 Arhgap30 Maml3 Fam120c Gm11821 Rsu1 Dpf1 Cdk5r1 Foxk2 H2-D1 Igdcc4
Gm4913 Cep41 Ptk7 Tanc2 Nutf2-ps2 Scaf4 Uchl3 Kif18b Pepd Prps1 Plekhh1 Erc2 Gm13500 Ikbke Ankrd34a Arid5a Nt5c2 Prps1l3 Slc25a43 Alg6 Krt8 Reps1 Gm12470 Kcnj11 Srxn1
Mrpl38 Gm8399 Sox5 Ss18 Elmo1 Plekhg4 Slc25a13 Ror2 Lars2 Rbx1-ps GM20721 Col4a5 Mcrip1 Nefh Kptn Gm3150 Adora1 Nos3 Srp68 Nap1l1 Gm8648 Atp5po Stam2 Rhd Uck2
Esrrb Ybx1 Rpn2 Wdr53 Gm16103 Id1 Rbm20 Gm14935 Pdia4 Slc25a17 Synrg Itgb3 Lmod1 Nxph4 Serf1 Copg2 Slc2a1 Gm2541 Septin5 Camta1 Mme Slc25a12 Thoc7 Habp4 Rasa2
Slc12a2 Narf Mical3 Atp6v1b2 Mertk Nme6 Ptprs Tm4sf19 Fkbp3 Phf19 Acat3 Igsf10 Trappc1 RP23-419K14.11 Dhx35 Actg-ps1 Marcks Dynlrb1 Slc2a3 Lrpap1 Dhcr7 Coch Rap1gds1 Wrap73 Dbnl
Gm7977 Msx1 Fn3k 5031439G07Rik Macc1 Gm15530 Gphn Gm7146 Irf9 Efnb2 Card11 Sae1 Rpl5 Rap2a Cd81 Crtc1 Gdf11 Pkp2 GM15662 Sema3f Gm5309 Pkdcc Kcnq5 Tmtc2 Adgrv1
Sox6 Gm9791 Akt2 Slc75a1 Selenbp2 Rps13 Atp6v0e2 Gm5814 Foxd3 Zfp804a Cercam Actg1 Pafah1b1 Slc66a2 Cfhr1 Ttyh3 Galnt7 Sesn3 Tead2 Amz2 Diras1 Iqgap2 Kat2b-ps H2bc11 Atrn
Rack1 Arl6 Gm7729 Gm9762 Gm8876 Espl1 Wasf1 Mtmr2 Xkrx Mgrn1 Gapdh-ps14 Raly Brms1l Gm11914 Rfx1 Cep131 Prdx4 Id3 Gbp4 Pithd1 Itm2a Slc29a1 Hexb Mfhas1 Cacng2
Frmd4a Mdk Nt5c3b Lin28b Gm7542 Slc16a9 Dnajc18 Ccnd2 Cibar1 Gm38393 Fam50b Camk2n1 St7 Rab11fip5 Hspa4l Ak1 Lman2 Gsr Tent5c Snta1 Prmt2 Pcdh10 Erp44 Fev Capns1

Down-regulated or lower (250):
Stxbp6, Vps13d, Cd44, Blm, Map3k1, Prkar2b, Ssh2, Cyria, BC030336, Alox5, Trp63, Uhmk1, Acsbg1, Haus6, Adamts9, Papss1, Tenm2, Pramel7, Rbm47, Btbd3, Gm21985, Col6a3, Prr16, Zfp521, Renbp,
Nr3c1, Cd24a, Ap4e1, Cacna1i, Hoxb6, Dock10, Lcp2, Mex3b, Ephb6, Abhd2, Rnf111, Ebf1, Gm13685, Fzd4, Prg2, Cd37, Vapa, Gm3555, Il23r, Gm7405, Acsm3, Hcn2, Gm9353, Myo3b, B3galt1,
AI413582, Arhgap26, Dnajc15, Nts, Runx2, Gm2862, Col7a1, Gng12, Acsl1, Arl14epl, Nr1d2, Tpm1, Stag2, Gabrq, Hddc3, Creb5, Mtcl1, Lpcat2, Des, Zfp770, Ifitm1, Maoa, Ptprb, Dock2, Pmp22,
Gtf2h3, Tspan5, H2-Q2, Grik1, Mapk6, Pitpnm2, Tnni3, Ncald, Galm, Atp6v0a2, Fads3, Rcor1, Inpp5d, Creb3l1, Abcb1a, Rictor, Glce, Srpra, Gm3348, Dapk2, Alkbh3, Grk5, Fam171a1, Hdac7, Zfp292,
Coro6, Gprc5b, Usp8, Bag4, Ppp2r5c, Ctdspl, Ifih1, Prex1, Hdgfl3, Casp7, Camsap2, Pdk2, Krt10, Gm12015, Xpc, Lin28a, Arhgap15, Dop1b, Laptm4a, Cdc42ep3, Thumpd1, Tbx15, Krt17, Hdac6, Camk1,
Fyb1, Elovl7, Bhlhe40, Zfp868, Eif3j2, Nckap1l, Inpp5j, Sema4c, Wipf3, Plxnc1, Tctn1, Zfp362, Fggy, Hcls1, Setd7, Dlk1, Zswim6, Gramd1b, Snap23, Cdc42bpa, Mcoln1, Ctc1, Amhr2, Med13, Leo1,
Otp, Gm16238, Zfp82, Arhgef6, Gpr176, Pak1, Calb1, Spats2l, Cep104, Mospd4, Sdc2, Krt16, Plcb2, Snx9, Ddx60, Ptar1, Hbs1l, Dync2h1, Pcnp, Bloc1s6, Eed, Igsf1, Tuba3a, Tgfbr2, Wdr48,
BC048546, Pex16, Afap1, Hsd17b8, Col1a1, C4b, Fbxo2, Slc15a1, Rmdn3, Arb2a, Col1a2, Rad51, Fez1, Gm14121, Zdhhc21, Gm13077, Psmb8, Khk, Tbcel, Gas2, Zik1, Dnah14, Ube4a, Hepacam2, Klhl13,
Cyb5r2, Mrpl16, Fyn, Lyn, Rpl3-ps2, Rab4a, Mmp17, Ccng1, Tpbg, Pdgfa, Idh2, Prkcb, Mocs1, Tmem52b, Myo6, Zfp354c, Tc2n, Pou2f2, Prkch, Vcl, Chchd6, S100a4, Kynu, Trbc1, Klf13,
Dnajb5, Iqce, Clpx, Mthfr-ps1, Bcl2, Lnx1, Cybrd1, Syp, Arl8a, RP24-351P7.2, Entpd5, Ahcy, Col14a1, Agap1, Krt12, Saxo6, GM21798, Parp12, Impact, Enpp3, Gm3170, Cdh12, Max, Coro2a, Arfgef1
